Set: CPC009 PC3 24H-BRD-K79222491-10.0
Species: Homo sapiens
Database: Enrichr library LINCS L1000 Chem Pert
Set type: genes differentially expressed after treatment with a drug or compound
Resource: https://clue.io/

Up-regulated or higher (213):
EI24 ADAMTS8 LAIR2 DTX2 CPA2 PMP22 ITCH NPEPL1 IL27RA CCNC LHFPL6 MEIS3P1 NOS2 PTPRF ANGPT2 DPF2 AGER AP2S1 RAD50 DICER1 NR3C1 APOA1 ATP2B1 MAPRE3 ZKSCAN4
RGS10 TMEM164 HEBP1 ITGA5 CCR1 ECEL1 ITGB6 PIGF PRCP YRDC ELF5 NR3C2 CAPN10 TAF1A ATP5MJ ANXA2P3 PPIA BBIP1 NPM3 DYRK2 ARHGAP33 NRP2 CADM4 PRKCI UBQLN2
SMNDC1 PPP1R7 RARB DPYSL4 ATXN2L CBLB ITGB4 KPNA3 RPAP1 UBE2C KLK13 BIN3 COCH BCL7C NPR2 HLF MAP2K2 LAPTM5 WASHC3 CEP104 SLC5A6 NPM1 NR4A3 FAM234B SUB1
FGA INO80B KIRREL1 LOC100507619 IFI44L PIP4K2A PKLR HIC2 NBR1 IFNW1 MBNL1 ITGB5 IREB2 CPSF7 ARSD IGF1R ITM2B NPAS1 DCAF11 SRCAP KIF18B ADCK2 TM9SF1 WSB2 COX7C
TCF21 FAM182B LOX APOE NCR3 PNP ERG28 PTCRA ABHD5 CCND2 PHC1 PBX1 LOC100170939 CCDC59 TCF12 LEPR ATAD2 TNK2 MTMR7 NPR3 IL17RC HLTF LY75 ZNF148 ARHGAP19
TMEM70 NOX4 MARF1 WWOX TELO2 PSMG1 MAPKBP1 AQP4 ICE1 KDM4A TAF6 ENPP1 HLA-DRA DDAH1 NRTN ATXN10 WDR59 RAC2 LDB3 CACNA1I ATP6V0A1 NEU2 HUS1 KERA CHML
ITGBL1 DPT ATOSB DEPTOR PHKB RPA1 KAZALD1 RREB1 IFT81 LILRA6 BMP2 GTF2E2 NASP ASB4 TMEM161A NUDT18 EID1 LRCH1 EDA2R TGM2 KRT5 PMEPA1 ITPR1 NOS3 EMC7
CDK10 C11orf71 PTMA CLCNKB KCND3 GM2A ATF5 ZNF132 CEP72 CALU REEP4 NRXN2 HUNK NPBWR2 BLTP2 ID3 INF2 ID4 PPFIBP2 LRRC41 OGT MT1G DOCK9 ST6GALNAC2 LILRA5
KCNJ12 SPAG7 WNT7A IL22RA1 SHTN1 HOMER3 ZNF512B MIS18A BAHCC1 NPAS2 LOXL2 DNAH6 MAP4K1

Down-regulated or lower (177):
FPGS, GGTLC2, CSTF2T, TSPAN6, PRR15L, DSP, HEG1, BOP1, CHD9, HOXD10, DDX19A, BHLHE40, BACH1, TBP, NR1I2, APOO, DCC, DHRS2, GOSR2, ARF4, FGF18, ASPH, EVX1, EED, HROB,
CYP2D6, KLF9, CEACAM5, PLEKHM1, ALAD, CADM4, CHM, METRN, BAIAP2, C12orf43, ZNF451, FDFT1, DEGS1, ASMT, CTSD, GLP1R, BABAM2, CHIC2, DUSP3, JMJD6, TAF1C, CASP3, C1GALT1, ARIH2, CNTNAP2,
CCT8L2, HIKESHI, DKK3, PARP1, ALPK3, AP3S2, ASPHD1, RHOV, ETFA, COMT, CA14, SH3BP5, FOXG1, ASIC2, IPO13, UTP25, CD84, F7, ATRX, AMDHD2, CA12, SATB1, ASAP3, MISP, DYNC2LI1,
BACE2, TIMP2, BCAT1, PSME2, PRR7, FBXO11, GFPT1, CNOT4, ARHGAP32, AMACR, C10orf88, FGF20, OXCT1, GRN, NGRN, ABCC2, INPP1, CLASRP, CEP83, ATPAF2, BID, CIAO3, ADCY10, EYA2, IQGAP1,
CHD3, ELK4, DSG2, FAM162A, ACACA, SYPL1, BRF2, FGF21, KAT6A, CPSF1, ATXN7L1, CLXN, ATF6, RAB11B, ADAMTS2, SGCB, NIPSNAP1, ELF5, CHRNG, TCERG1, APOBR, JADE2, BMP7, ZC2HC1C, IFNA2,
NUP93, CYP20A1, H2AZ1, TMCO1, CES3, HRH4, AFM, AIMP1, AHSP, SKIC2, DHX9, ARHGAP25, CD47, CENPM, CALM1, SCP2, BTG3, BASP1, ARHGAP28, STAT3, RXYLT1, SUPV3L1, HMG20B, CDON, CYP46A1,
GLI2, PSMD2, DUS2, FCAR, C2CD2, IL4R, ABCC3, GBX2, DIAPH1, RASGRF1, DIRAS3, B3GALT1, YJU2, CROCC, COPS7A, ALMS1, IFNA21, LYRM1, STAT5B, ARHGEF40, FERMT2, DAG1, LSM5, SMIM8, CAT,
GAST, FKBPL
